# CPC004 VCAP 6H-fenoterol hydrobromide-10.0

Organism: Homo sapiens
Source: Enrichr library LINCS L1000 Chem Pert
Set type: genes differentially expressed after treatment with a drug or compound
Resource: https://clue.io/

Up-regulated or higher (86):
ICOS, NALF2, CORO1A, CORIN, CA1, RFX5, LSM14A, ABCG1, ALG8, CDADC1, CACNA1I, GM2A, HLA-DRA, RAB21, FBXO9, BLK, LPGAT1, GABRQ, DPP6, BBX, GDI2, MBOAT7, DPF2, DEPDC5, IPO9,
EN1, CALU, ARHGAP35, ATP6V0C, TNIP1, AP2S1, REX1BD, GNB1L, CA5B, CHI3L1, GLI2, PDE4DIP, CRLF3, ARPP19, NPC1, ACTB, ALDH4A1, NPRL3, COBLL1, DAG1, ABCA5, CD84, HEMK1, CASP1, SPEN,
AK2, BDH2, BAP1, DUSP5, GCAT, ITGB4, MNAT1, GLP2R, RXYLT1, BZW1, HGFAC, KCNAB1, AP3S2, FKBP4, HFE, AGFG2, CYP27B1, CYLD, ST3GAL5, DDX49, SKIC2, CDK13, ASMT, KANSL2, CUL3,
LRBA, AKR1C1, CDK5R1, BHLHE40, AIP, CASP10, DCTN5, BCAT1, JPT2, URI1, NUP160

Down-regulated or lower (73):
ABCE1 ABL1 ABR ACO2 ACOX1 ACTB ADAM17 ADAP1 ADCY1 AFM ALDH9A1 ALDOA ALPK1 ANKRD27 ARL4A ATXN2L AXIN1 BCLAF1 BICD2 C2CD2 CACYBP CAD CDC20 CEP68 CLEC1B
CLEC2B CLEC4A CLU CNOT8 CRYZ DCX DECR2 DLGAP4 DMD DNAJC15 DSG2 ENSA GPATCH3 HHLA1 IDUA IL1R1 KCNK15 KCNMA1 L1CAM LMO4 MIA2 MLLT11 MLN NAXD NOTCH1
NTRK2 OGFRL1 OPRM1 OXCT1 PHKA1 PLEKHH3 PREP PSMB4 PTPRF RASGRP2 RREB1 TIMM17B TM9SF1 TMT1A TP53 ZNF329 ZNF783 ZNF787 ZNF79 ZNF83 ZNHIT2 ZNHIT3 ZNHIT6
